# Markers Present In Igtp GABAergic Neurons PMID26727548

Organism: Homo sapiens
Source: Enrichr library HDSigDB Human 2021
Set type: gene signatures collected for Huntington's disease research
Resource: https://www.hdinhd.org/

Genes (10):
CDCA7, CRYAB, EFCAB6, KIT, LAMP5, LHX6, MYO5B, NFIB, PDLIM3, TNNT1

Study: PMID:26727548
